Organism: Homo sapiens
Source: Enrichr library LINCS L1000 Chem Pert
Set type: genes differentially expressed after treatment with a drug or compound
Resource: https://clue.io/

Up-regulated or higher (16):
HNRNPA3, ADH5, DTNA, TBC1D1, RFPL2, PPIA, PKLR, HAVCR1, GRIK1, GRID2, ENTREP3, CDHR1, PPFIBP2, ASRGL1, PGAM1, TGFB3

Down-regulated or lower (23):
CA12, DSG2, COL8A1, DPYD, ASGR2, BAHD1, BTBD7, HCG4, HHEX, ABL1, BATF, CDC14B, BRCA2, SIRT5, TMEM230, APOC4, DHRS2, ARRB2, PSMC6, CCT8L2, APMAP, ARHGAP28, NOTCH1

Gene list: CPC001 VCAP 6H-cilnidipine-10.0
